Organism: Homo sapiens
Source: Harmonizome dataset DeepCoverMOA Drug Mechanisms of Action
Set type: drug perturbation
Association: gene-small molecule associations by differential expression of gene following small molecule perturbation
Measurement: protein expression by mass spectrometry

High expression (100):
- ALPK3 (alpha kinase 3)
- PIP (prolactin induced protein)
- AASDH (aminoadipate-semialdehyde dehydrogenase)
- ANGPTL4 (angiopoietin like 4)
- ZER1 (zyg-11 related cell cycle regulator)
- H3C1 (H3 clustered histone 1)
- MCOLN2 (mucolipin TRP cation channel 2)
- ITGAM (integrin subunit alpha M)
- NLGN2 (neuroligin 2)
- DAB2 (DAB adaptor protein 2)
- CYP1A1 (cytochrome P450 family 1 subfamily A member 1)
- MT1F (metallothionein 1F)
- CYP24A1 (cytochrome P450 family 24 subfamily A member 1)
- EED (embryonic ectoderm development)
- LTAP1 (lipid transport auxiliary protein 1)
- TMEM135 (transmembrane protein 135)
- TLE5 (TLE family member 5, transcriptional modulator)
- SLC1A3 (solute carrier family 1 member 3)
- RCOR1 (REST corepressor 1)
- DBI (diazepam binding inhibitor, acyl-CoA binding protein)
- KMT2C (lysine methyltransferase 2C)
- TECPR1 (tectonin beta-propeller repeat containing 1)
- JPT1 (Jupiter microtubule associated homolog 1)
- PITX2 (paired like homeodomain 2)
- KLHL23 (kelch like family member 23)
- PCSK9 (proprotein convertase subtilisin/kexin type 9)
- UBR7 (ubiquitin protein ligase E3 component n-recognin 7)
- CLTA (clathrin light chain A)
- FGFBP1 (fibroblast growth factor binding protein 1)
- TPM4 (tropomyosin 4)
- CREG1 (cellular repressor of E1A stimulated genes 1)
- H2BC18 (H2B clustered histone 18)
- COA4 (cytochrome c oxidase assembly factor 4 homolog)
- ASB3 (ankyrin repeat and SOCS box containing 3)
- BAG4 (BAG cochaperone 4)
- DERPC (DERPC proline and glycine rich nuclear protein)
- STMN2 (stathmin 2)
- GLRX (glutaredoxin)
- TMEM98 (transmembrane protein 98)
- ID1 (inhibitor of DNA binding 1)
- COMMD8 (COMM domain containing 8)
- FAR1 (fatty acyl-CoA reductase 1)
- TIMM9 (translocase of inner mitochondrial membrane 9)
- MED29 (mediator complex subunit 29)
- EHF (ETS homologous factor)
- ABHD2 (abhydrolase domain containing 2, acylglycerol lipase)
- BCO2 (beta-carotene oxygenase 2)
- ZNF28 (zinc finger protein 28)
- TIMM8A (translocase of inner mitochondrial membrane 8A)
- CLIC3 (CLIC family member 3)
- RPE (ribulose-5-phosphate-3-epimerase)
- POLE4 (DNA polymerase epsilon 4, accessory subunit)
- TESC (tescalcin)
- ARL4C (ARF like GTPase 4C)
- ATP5PF (ATP synthase peripheral stalk subunit F6)
- KMT2B (lysine methyltransferase 2B)
- HMGCR (3-hydroxy-3-methylglutaryl-CoA reductase)
- WNT16 (Wnt family member 16)
- TOMM5 (translocase of outer mitochondrial membrane 5)
- TRIM2 (tripartite motif containing 2)
- EIF5A (eukaryotic translation initiation factor 5A)
- IL10RB (interleukin 10 receptor subunit beta)
- CDIN1 (CDAN1 interacting nuclease 1)
- NPTXR (neuronal pentraxin receptor)
- PTRHD1 (peptidyl-tRNA hydrolase domain containing 1)
- JAK1 (Janus kinase 1)
- ANTXR1 (ANTXR cell adhesion molecule 1)
- HECW2 (HECT, C2 and WW domain containing E3 ubiquitin protein ligase 2)
- CHKA (choline kinase alpha)
- AKAP6 (A-kinase anchoring protein 6)
- RILPL2 (Rab interacting lysosomal protein like 2)
- BOLA1 (bolA family member 1)
- NPM3 (nucleophosmin/nucleoplasmin 3)
- RPL31 (ribosomal protein L31)
- COPRS (coordinator of PRMT5 and differentiation stimulator)
- UQCC6 (ubiquinol-cytochrome c reductase complex assembly factor 6)
- TNNC2 (troponin C2, fast skeletal type)
- LAMA3 (laminin subunit alpha 3)
- ITGA7 (integrin subunit alpha 7)
- MT2A (metallothionein 2A)
- LIME1 (Lck interacting transmembrane adaptor 1)
- GNB5 (G protein subunit beta 5)
- TSPOAP1 (TSPO associated protein 1)
- PET100 (PET100 cytochrome c oxidase chaperone)
- HLA-F (major histocompatibility complex, class I, F)
- RPL13A (ribosomal protein L13a)
- PPM1L (protein phosphatase, Mg2+/Mn2+ dependent 1L)
- P4HB (prolyl 4-hydroxylase subunit beta)
- TIMM10B (translocase of inner mitochondrial membrane 10B)
- EIF5A2 (eukaryotic translation initiation factor 5A2)
- SNTA1 (syntrophin alpha 1)
- LOXL2 (lysyl oxidase like 2)
- COX5A (cytochrome c oxidase subunit 5A)
- EIF4EBP2 (eukaryotic translation initiation factor 4E binding protein 2)
- DENND5B (DENN domain containing 5B)
- IL6ST (interleukin 6 cytokine family signal transducer)
- RHOBTB3 (Rho related BTB domain containing 3)
- CYB5A (cytochrome b5 type A)
- MSX1 (msh homeobox 1)
- LGALSL (galectin like)

Low expression (100):
- WLS (Wnt ligand secretion mediator)
- ZNF410 (zinc finger protein 410)
- MYBPC1 (myosin binding protein C1)
- SLC39A4 (solute carrier family 39 member 4)
- NRP1 (neuropilin 1)
- RNF13 (ring finger protein 13)
- LYST (lysosomal trafficking regulator)
- ANKRD20A4P (ankyrin repeat domain 20 family member A4, pseudogene)
- LMLN (leishmanolysin like peptidase)
- SYN1 (synapsin I)
- MYOM3 (myomesin 3)
- SERPINB8 (serpin family B member 8)
- COL1A1 (collagen type I alpha 1 chain)
- LTBP4 (latent transforming growth factor beta binding protein 4)
- COL11A1 (collagen type XI alpha 1 chain)
- ACTN4 (actinin alpha 4)
- LTO1 (LTO1 maturation factor of ABCE1)
- SPHK2 (sphingosine kinase 2)
- PLIN2 (perilipin 2)
- SGSH (N-sulfoglucosamine sulfohydrolase)
- FN1 (fibronectin 1)
- UBE2A (ubiquitin conjugating enzyme E2 A)
- C9orf40 (chromosome 9 open reading frame 40)
- SLC23A2 (solute carrier family 23 member 2)
- SESN1 (sestrin 1)
- ZNF276 (zinc finger protein 276)
- SESN2 (sestrin 2)
- POFUT3 (protein O-fucosyltransferase 3)
- UPP1 (uridine phosphorylase 1)
- FGB (fibrinogen beta chain)
- PCGF1 (polycomb group ring finger 1)
- KIF27 (kinesin family member 27)
- GPCPD1 (glycerophosphocholine phosphodiesterase 1)
- SLC4A11 (solute carrier family 4 member 11)
- PYGM (glycogen phosphorylase, muscle associated)
- SEMA3B (semaphorin 3B)
- ITGB1 (integrin subunit beta 1)
- PDIK1L (PDLIM1 interacting kinase 1 like)
- TSPAN5 (tetraspanin 5)
- AZGP1 (alpha-2-glycoprotein 1, zinc-binding)
- ACTL8 (actin like 8)
- PTPDC1 (protein tyrosine phosphatase domain containing 1)
- ZNF675 (zinc finger protein 675)
- LRRC8B (leucine rich repeat containing 8 VRAC subunit B)
- ESPN (espin)
- PCMTD2 (protein-L-isoaspartate (D-aspartate) O-methyltransferase domain containing 2)
- MROH6 (maestro heat like repeat family member 6)
- ZXDB (zinc finger X-linked duplicated B)
- ZNG1A (Zn regulated GTPase metalloprotein activator 1A)
- PLEKHA4 (pleckstrin homology domain containing A4)
- MKRN4P (makorin ring finger protein 4, pseudogene)
- TMEM143 (transmembrane protein 143)
- FDXACB1 (ferredoxin-fold anticodon binding domain containing 1)
- DTWD1 (DTW motif tRNA-uridine aminocarboxypropyltransferase 1)
- TOR3A (torsin family 3 member A)
- TVP23C (trans-golgi network vesicle protein 23 homolog C)
- MEST (mesoderm specific transcript)
- SLC38A7 (solute carrier family 38 member 7)
- WDR5B (WD repeat domain 5B)
- TCEA2 (transcription elongation factor A2)
- RASSF3 (Ras association domain family member 3)
- RNASE4 (ribonuclease A family member 4)
- SCAND1 (SCAN domain containing 1)
- B9D1 (B9 domain containing 1)
- PDE4B (phosphodiesterase 4B)
- UXT (ubiquitously expressed prefoldin like chaperone)
- ZBED2 (zinc finger BED-type containing 2)
- ACVR1B (activin A receptor type 1B)
- RAD51D (RAD51 paralog D)
- CAPRIN2 (caprin family member 2)
- GPT2 (glutamic--pyruvic transaminase 2)
- ARSD (arylsulfatase D)
- WDR13 (WD repeat domain 13)
- FSTL3 (follistatin like 3)
- STAB1 (stabilin 1)
- PBX3 (PBX homeobox 3)
- PLAAT3 (phospholipase A and acyltransferase 3)
- ZNF669 (zinc finger protein 669)
- CCPG1 (cell cycle progression 1)
- TMC4 (transmembrane channel like 4)
- SENP8 (SUMO peptidase family member, NEDD8 specific)
- EGR1 (early growth response 1)
- KCTD17 (potassium channel tetramerization domain containing 17)
- GALNT18 (polypeptide N-acetylgalactosaminyltransferase 18)
- ZNF431 (zinc finger protein 431)
- HDAC5 (histone deacetylase 5)
- MKS1 (MKS transition zone complex subunit 1)
- NABP2 (nucleic acid binding protein 2)
- CCNDBP1 (cyclin D1 binding protein 1)
- CLN8 (CLN8 transmembrane ER and ERGIC protein)
- JMJD4 (jumonji domain containing 4)
- HOXB9 (homeobox B9)
- DNAH6 (dynein axonemal heavy chain 6)
- PAQR7 (progestin and adipoQ receptor family member 7)
- ABHD5 (abhydrolase domain containing 5, lysophosphatidic acid acyltransferase)
- ARL16 (ARF like GTPase 16)
- VGF (VGF nerve growth factor inducible)
- AMZ2 (archaelysin family metallopeptidase 2)
- CDC42EP2 (CDC42 effector protein 2)
- CCDC90B (coiled-coil domain containing 90B)

Gene list: Ulipristal
Link: https://pubchem.ncbi.nlm.nih.gov/compound/13559281
